# Dibromomannitol

Organism: Homo sapiens
Source: Enrichr library LINCS L1000 Chem Pert Consensus Sigs
Set type: genes differentially expressed after treatment with a drug or compound
Resource: https://maayanlab.cloud/sigcom-lincs/#/Download

Up-regulated or higher (247):
ABAT, ABHD3, ABHD4, ACAA1, ACKR3, ACVR1B, ADD3, ADGRG6, ADIRF, AHR, AK4, AKR1C1, AKR1C2, AKR1C3, ALDH1A3, ALOX5, ANPEP, AOC3, AQP1, ATIC, ATP5MC3, BIRC3, BPHL, BRCC3, BST2,
BTG3, CA2, CA4, CARHSP1, CASP10, CCL18, CCNB1IP1, CD93, CDH1, CDKN2D, CFI, CHI3L1, CHPT1, CHST15, CIDEC, CLEC11A, CLIC3, CLIC5, COL10A1, COL14A1, COL3A1, COL6A1, COL6A3, COMP, CPT1A,
CRAT, CRIP1, CRISPLD2, CSGALNACT1, CST6, CTSH, CTSK, CXCL12, CYP1B1, CYP26B1, DCN, DDX10, DEFB1, DIP2C, DLAT, DLD, DNAJA3, DNM1L, DPEP1, DSP, DTX4, EAPP, ECHDC3, ECM2, EIF5,
EMP2, EPCAM, EPHX1, ERGIC2, F13A1, FADS1, FAM171A1, FCGR2A, FERMT2, FKBP1B, FMR1, FN1, FOLR1, G0S2, GAB2, GAS1, GCH1, GDPD3, GEMIN2, GLDC, GPER1, GPX3, GPX7, GSTM3, HBB,
HIGD1A, HILPDA, HMGCS1, HMOX1, HSD11B2, HSPA12A, IARS2, ICAM2, ID3, ID4, IFI27, IFI30, IFIT1, IFIT3, IFIT5, IFITM1, IGF1, IGFBP5, IL17RB, IMP4, ISLR, KLK10, KLK5, KLK7, KLK8,
LAGE3, LAMC1, LAMP5, LAPTM4A, LGALS3, LHFPL6, LMO2, LMO4, LPL, LRP4, MAFB, MAL, MALL, MAMLD1, MAP4K4, MATN2, MECOM, MME, MRPL39, MT1E, MT1F, MT1G, MT1H, MT1HL1, MT1M,
MT1X, MT2A, MTM1, MYH10, NAB1, NAT1, NCF2, NLRP2, NRN1, NSDHL, NSG1, NUPR1, OLFML3, PCK1, PDE3B, PDZD2, PELI2, PEX11A, PGAM1, PHYH, PIGP, PIK3C2B, PKP2, PLA2G2A, PLAAT3,
PLIN2, PLLP, POLR3K, PPA1, PRKAR2B, PRKD1, PRPF4, PRPH, PRSS3, PTGER3, PTGES, QPRT, RAD23B, RBBP8, RBMS1, RBP4, RGL1, RHOD, RNF170, RSL1D1, RUNX1, S100A9, SC5D, SCML1, SCN3A,
SCNN1A, SCRG1, SCUBE2, SELENOT, SEMA3G, SERPINA1, SERPINA5, SERPINB5, SGCB, SHOC2, SLC26A2, SLC31A2, SLC39A14, SLC39A8, SLPI, SPARCL1, SPON1, SPP1, SPTSSA, SSBP2, SST, STC2, SULT1A1, SYBU, TFPI,
TFRC, TGFBR3, TIMM8B, TIMM9, TIMP3, TMBIM1, TMT1A, TMX2, TNFSF10, TREM1, TSC22D3, TSPAN7, TSPYL5, TTLL7, TUBB2B, UCHL1, UXS1, VAMP8, VPREB1, WT1, ZNF232, ZNF423

Down-regulated or lower (247):
A2M, ABCB4, ABHD17A, ABHD6, ABL1, ACAT2, ACSL5, ACTA1, ACTC1, ACTG2, ADAM28, AGTR1, AKAP13, ALDH1A1, AMIGO2, ANGPTL4, ARAP2, ARID1A, ATG7, ATP10D, ATP2A2, ATP2C2, ATP8A1, BAG3, BEX1,
BRD2, BSG, BTBD3, C1QA, C1QB, CA11, CCNB2, CD8A, CDH3, CDK17, CDK5RAP3, CGA, CHGB, CLU, COG7, COL4A5, COL4A6, COPS7A, CPA3, CRABP2, CSNK1A1, CSNK1G2, CSRP3, CST7, CTSW,
CXADR, CXCL1, CYFIP2, CYP2A6, DAB2, DCAF16, DES, DGKZ, DLK1, DMPK, DNAJB6, DPP6, DPY19L1, DUOX2, DUSP2, DUSP4, DUSP6, EFHD2, ENO3, EYA1, F3, FAM3C, FBN2, FIS1, FLNC,
FOXJ1, FPR3, GABRP, GADD45A, GALNT11, GASK1B, GCLC, GGA1, GPR37, GRIA2, GSAP, GSTA1, GTPBP8, GZMA, GZMH, HACD3, HGS, HLA-DQA1, HMG20B, HS3ST1, IFT122, IFT27, IKBKE, IKZF1, IL7,
INPP5F, INSM1, ITGA8, ITGAE, JMJD6, KDM3A, KDM5A, KDM5D, KIAA0930, KLHDC10, KRT13, LCK, LDB3, LMAN1, LMOD1, LXN, MAFF, MAN2A1, MAP2K2, MAP2K6, MAP3K5, MAP7, MAT2A, MB, MBP,
MCTP1, MED24, MELK, MET, MFHAS1, MFSD12, MGLL, MINK1, MLPH, MMP10, MREG, MRPS2, MSMB, MTA1, MTCL1, MUC5B, MYBPC1, MYBPC2, MYH2, MYL1, MYL2, MYOZ2, NAPA, NARF, NES,
NFASC, NME5, NOP53, NPAS2, NR1D2, NTRK2, NTS, OBSL1, OLFM1, P2RX5, PALLD, PBX1, PDLIM3, PDLIM7, PDP1, PERP, PIR, PLA1A, PLCB1, PLCL2, PLPP2, PPOX, PRKCB, PRKCSH, PRODH,
PTN, PTPN4, PTPRN2, QPCT, QSOX1, RAB38, RAI14, REX1BD, RGL2, RGS10, RHOB, ROPN1B, RPS4Y1, RUNX3, SALL1, SEL1L3, SERPINB3, SERPINB6, SLAMF7, SLC7A1, SLC7A11, SMURF2, SNRNP70, SNTB1, SORBS2,
SPATA20, SPG11, SPINK2, SPOCK1, SPON2, SPRR3, SPRY2, SQLE, SRC, ST3GAL5, STK10, SYNE1, SYNM, TBC1D8, TBL1X, TBX3, TCIM, TCN1, TESC, TFAP2A, TFF3, TGM2, TLN1, TLR4, TMEM158,
TMEM268, TNC, TNFRSF1A, TOB1, TPCN1, TPM2, TRRAP, TSPAN5, TTN, UAP1, UGCG, VOPP1, WDR6, WEE1, WFDC1, WHRN, WSB2, YBX3, ZBBX, ZBTB20, ZBTB38, ZYX
